# BRD-K36740062_GSK-1070916_MCF7_24_h_1.11_um

Organism: Homo sapiens
Source: Harmonizome dataset LINCS L1000 CMAP Signatures of Differentially Expressed Genes for Small Molecules
Set type: small molecule perturbation
Association: gene-small molecule associations by differential expression of gene following small molecule perturbation
Measurement: gene expression by L1000 assay

Increased expression (46):
1060P11.3 ABAT ACKR3 AGR2 ALDH1A3 AREG BASP1 BEX3 BTG2 C14orf132 CAP2 CDKN1A CELF2 CST1 DDB2 DDIT4 FXYD3 GATA3 GDF15 GSPT2 GSTM3 H1-2 H2BC12L H2BC21 H3C10
HEPH IGF1R MAMLD1 MSRB2 PAPSS2 PLAT RGS5 RPS11 SCUBE2 SESN1 SMAD3 SVIL TCEAL4 TFF1 TFF3 THBS1 TLR4 TPD52L1 TRIM22 ZMAT3 ZMYM2

Decreased expression (36):
ATAD2, BIRC5, CA2, CADM1, CALR, CCNB2, CCNE2, CDC20, CDC25A, CDKN2C, CLEC11A, COPS7A, DDX39A, FABP5, FOXM1, GALNT3, GINS2, GPNMB, GRWD1, HEY1, HSPD1, ID1, KIF14, KIF20A, LTF,
MMP9, MS4A3, MT1E, NPM1, PLK1, PTN, RGS1, SHCBP1, TOP2A, UBE2S, YKT6
